Gene list: MYH9
Organism: Homo sapiens
Source: Harmonizome dataset CM4AI KOLF21J CRISPRi Gene Perturbation Atlas
Set type: gene perturbation
Association: gene-gene perturbation associations by differential expression of gene A following perturbation of gene B
Measurement: gene expression by RNA-seq
myosin, heavy chain 9, non-muscle. This gene encodes a conventional non-muscle myosin; this protein should not be confused with the unconventional myosin-9a or 9b (MYO9A or MYO9B). The encoded protein is a myosin IIA heavy chain that contains an IQ domain and a myosin head-like domain which is involved in several important functions, including cytokinesis, cell motility and maintenance of cell shape. Defects in this gene have been associated with non-syndromic sensorineural deafness autosomal dominant type 17, Epstein syndrome, Alport syndrome with macrothrombocytopenia, Sebastian syndrome, Fechtner syndrome and macrothrombocytopenia with progressive sensorineural deafness. [provided by RefSeq, Dec 2011] (NCBI Entrez Gene Database, 4627)

Increased expression (354):
PLA2G15, SLC14A1, RAP1GAP, CYP2C18, CDH10, LRRC73, HSD17B8, TRIM54, CAGE1, PCDHGA6, HSH2D, CCDC73, BHLHE41, VSTM5, TULP2, POMC, BANK1, LONRF2, KIAA2012, SMCO2, GRM2, GALNT9, LILRB3, KCNJ2, ZNF319,
PITPNM3, CARD6, ZNF823, GJA5, LIG4, FERMT3, OPTC, UNC5A, PRH1-TAS2R14, CFAP119, PTGR3, SPATA16, BCL6B, SSBP2, CSMD3, RRAD, AZGP1, OR10A6, PDZD7, MSS51, EPHX2, COL16A1, H4C4, CD300A, NPSR1,
NOL3, RASSF10, C19orf73, ENPP6, CPHXL, IFIT2, EQTN, MARCHF11, SLC6A3, CDH6, PROKR2, SIK1, IGFL3, TRIM15, TMEM269, RAB13, HGD, HORMAD1, UNC13D, ACP7, CIITA, PBOV1, RLN1, TTPA, ATP8B4,
SEPHS2, HBM, C1R, MRO, STOML1, CHD5, BMP4, KISS1R, GRP, FBXL15, MYL5, INTS9, CATSPERQ, SPATA31H1, MOGAT3, FCRL5, GPR26, GIMAP5, ALPK2, SYT15B, VAMP8, TRIM72, SLC39A5, BRINP3, KANTR,
TDRD6, THSD8, RDH12, LCN15, RGPD1, TPPP, TMEM225B, TMOD4, GCSAM, ZUP1, CD70, SHPRH, MAP3K21, TEP1, TRPA1, GUCY1B1, DDX3X, CNGA4, VEGFD, ASIC1, PNPLA1, CCDC163, TAFA3, TMEM196, LY96,
PCDHGA9, AVPR1A, ST6GALNAC1, TAS2R60, ZNF524, SOHLH1, CNNM1, MYH2, H3-5, BNC1, SRGN, PLCZ1, MARCHF7, LPIN3, MASP1, HAL, SLC49A3, IL1R1, PTPRQ, GGT1, CCNP, MTNR1A, CAPN11, SCRG1, ACOT7,
IZUMO4, DDX47, NCAN, RPL36A, NFILZ, FAM3D, KBTBD12, TEX46, PTPRB, TLE2, RBM46, GLIPR1L2, OSCP1, SH3TC1, TIFA, KCNAB3, OR2A14, SHLD1, COL6A3, CD48, MAG, ITK, ZBTB16, SNX25, GARIN1B,
ZNF589, ITIH6, ZMYND11, LCN2, TLL2, CAMK2B, TBC1D10C, HPX, TMED6, HUS1B, RANBP3L, CSRNP1, ISL1, NRIP2, GRIN3A, CNGB3, PLLP, CNTD1, RHBDL3, DCLK2, ANKRD61, S100Z, KRT15, P2RX7, NCR3LG1,
ITGBL1, RND2, MYF6, KCNK7, IGFBP7, SHOX2, GRIN1, CFI, CLDN34, HCRT, RSPH10B2, PIH1D2, AQP7, ZNF843, ILDR2, KCNV1, PAQR9, ADAP2, TYR, ERVV-2, KCNA1, ESPNL, MEIS1, MEIS2, GPRC6A,
DENND2D, SFTA2, SYT5, ZNF836, RALBP1, NICN1, GOLGA8T, NOTCH4, LDLRAD2, SLC25A34, ZNF276, COL9A2, PLA2G12B, SDS, GPR61, HIGD2B, NLGN4X, CLEC4A, PLCD4, LYPD1, MOG, DPH1, GPHA2, RIBC1, MYLK4,
SLC25A30, GCNT3, ANKRD62, RPH3A, NLRP1, POPDC2, EFEMP2, ZNF404, DNAH6, ZNF165, AZU1, AMACR, CPTP, TMSB15B, PADI3, GREM2, CCR10, ALLC, MAFK, GRM1, ELL3, IL18R1, DCHS2, CYP4A22, TP53INP2,
NDUFB5, RAMP1, PLA2G10, LHX1, ZNF169, NKD2, SGCG, SNAI2, TMEM221, MST1R, FOXO6, PSMA8, CD86, LCP2, LAMP3, WDR72, RUFY4, ZNF534, POTEJ, TICAM1, ALDH8A1, ROM1, CYP2J2, JPH2, MAPK8IP2,
LRRC39, STMND1, DENND4A, BECN1, SIMC1, DCAF13, PCDH11X, PPP2R2D, PTPN6, AOX1, SLITRK5, PNPLA8, GDI1, TOR3A, RARS2, TRAF2, TALDO1, ANKLE2, RUSF1, TMEM167B, KIAA1671, DYRK3, ASF1A, DARS1, AMD1,
CR1L, NBEAL1, SIX4, SLC39A8, UBXN8, BEGAIN, STAT2, TDRD7, ZNF358, METTL17, SMIM11, UTP3, ALDH16A1, CD74, IVD, ABCG1, WDSUB1, SLC25A48, MOSPD3, HGSNAT, TBC1D20, SULT1C2, PCSK2, PRR16, ZNF10,
MIS12, SNAPC5, STXBP5L, SETD2

Decreased expression (203):
MYH9 PHLDA2 HEATR6 TINF2 DAPK2 CDH23 IPCEF1 MED8 GOLT1A LOXL3 ANO7 ANK2 CASP7 TAFA2 USP51 ATP5F1E PGGHG PHEX ATP5PF BCL2L14 PER1 COX18 MYO1B PPM1J ZNF354C
ABCF2 C19orf25 CLPTM1 CCDC142 DUSP14 CCDC63 BIK CCPG1 CRB2 PAPPA2 TGFB3 GRN LMBRD2 DAAM2 PRSS35 PLP2 FOXL2NB C14orf39 TPM2 CCT6B PNKD PTGER3 UBE2K NDUFA8 RET
FTSJ1 CYTIP NEK10 PIWIL2 PRR3 ATP2B3 YTHDF3 PPM1F PP2D1 PINLYP SPA17 THBS4 PELI3 ASB8 SLC60A1 TASOR2 PABIR1 CFAP410 TRMT9B ZNF256 RPH3AL ZNF578 SMN2 ZBTB2 BTN3A3
ENPP4 ATG2A EIF2A TAS2R4 SPDYE5 IZUMO2 SAXO6 PTPRO SLC25A19 FAM43A CTU1 HCN3 AIFM1 ANKRD42-DT BMX NRIP3 IL15 MROH9 LYL1 KIF3B CDH13 IL20RA ZNF624 SWSAP1 ZNF784
SPATA17 C12orf60 NUTM1 ADGRA2 SLC14A2 IMMP2L SIPA1L3 AADAT PDHB FANK1 ZNF112 EVI2B PHAX RAB33A ENO3 BCL2 GLIPR1 GPR157 GLDN CALR C16orf46 CBLL1 ADGRD2 FUT2 MYO15B
KBTBD3 ANTXR2 GNG5 TULP1 SMG9 KAZN PEX11B TICAM2 KCNH7 LY6G5B CYSRT1 PADI2 SNRPA1 MMADHC BTBD17 NLRX1 ZNF563 TIE1 DCLRE1A FBLL1 DNAJC28 UGT3A1 PEAK1 ALAD TFCP2
ZNF282 DRC9 PHF10 CNOT1 DBNL KIF16B ATP5MF CAV1 HMGXB3 SAAL1 CYB5R5 GTF2H2 NASP ME3 CPEB2 RAB24 AP5B1 USP21 FGF13 ANKRD36C DECR1 ZNF549 STRIP2 SYMPK NME2
DENR YPEL1 BLTP1 NDUFB7 AK2 FBRSL1 CDK9 AHCYL2 USP1 ZZZ3 DGKH EFCAB6 H3C7 KRTCAP2 EFNB2 ACAT2 EEF1AKMT2 SERF2 ASNSD1 MDC1 LSM7 PDSS2 TPST1 PTPRN2 OSBPL1A
STX8 ZBTB24 IER3
